Set: 28d TLB
Species: Rattus norvegicus
Database: Enrichr library TG GATES 2020
Set type: genes differentially expressed in rat or human cells and tissues after a compound
Resource: https://toxico.nibiohn.go.jp/english/

Genes (73):
Mbp, Asb5, Fer1l5, Lox, Fbxo27, Mt2, Ugt2a1, Akr1c12, Rbp7, Pilra, Sall1, Klf6, Gstm3, Aldh1a7, MUP8, Tfrc, Esrrg, Cyp3a9, Akr7a3, Rpl7, App, Stk4, Elovl2, Msmo1, Prkab1,
Prnp, Ddc, Polr1f, Ugt2b1, Syncrip, Sqle, Idi1, Aox1, Albfm1, Ilf3, Slc44a1, Pdzph1, LOC100911506, Ephx1, Acox2, Msh3, Ddhd1, Cpt1a, Il3ra, Acat2, Igg-2a, Acmsd, Fads2, Aldh1a1, Mturn,
Ca2, Safb2, Fabp2, Hsd3b7, Pklr, Trim25, Wnk1, Sgk1, Golm1, Thoc5, Atrx, Slc39a10, Acot3, Pctp, Slc6a9, Gstt3, Gsta3, Igll2, RPS4L, Fastkd5, Cdkl5, Pdp2, GM14744
